Set: Fostamatinib (disodium hexahydrate)_SW 1088
Species: Homo sapiens
Database: Harmonizome dataset Tahoe Therapeutics Tahoe 100M Perturbation Atlas
Description: Fostamatinib (disodium hexahydrate) perturbation in SW 1088 cell line (Tahoe Therapeutics)
Set type: drug perturbation
Association: gene-drug perturbation associations by differential expression of gene following drug perturbation
Measurement: gene expression by RNA-seq

Increased expression (100):
- SAMD4A (sterile alpha motif domain containing 4A)
- PDE10A (phosphodiesterase 10A)
- RSAD2 (radical S-adenosyl methionine domain containing 2)
- MAP4K4 (mitogen-activated protein kinase kinase kinase kinase 4)
- EFNA5 (ephrin A5)
- PRELID2 (PRELI domain containing 2)
- MED13L (mediator complex subunit 13L)
- MSN (moesin)
- CD44 (CD44 molecule (IN blood group))
- FNDC3B (fibronectin type III domain containing 3B)
- ACTN4 (actinin alpha 4)
- ESYT2 (extended synaptotagmin 2)
- MBD5 (methyl-CpG binding domain protein 5)
- PRRC2C (proline rich coiled-coil 2C)
- ANTXR2 (ANTXR cell adhesion molecule 2)
- AKAP12 (A-kinase anchoring protein 12)
- PPFIBP1 (PPFIB scaffold protein 1)
- IGFBP5 (insulin like growth factor binding protein 5)
- SLC5A3 (solute carrier family 5 member 3)
- PLCB1 (phospholipase C beta 1)
- SPTBN1 (spectrin beta, non-erythrocytic 1)
- HMGA2 (high mobility group AT-hook 2)
- MYO10 (myosin X)
- ERRFI1 (ERBB receptor feedback inhibitor 1)
- GPC6 (glypican 6)
- MYOF (myoferlin)
- BTAF1 (B-TFIID TATA-box binding protein associated factor 1)
- VAPA (VAMP associated protein A)
- CDH11 (cadherin 11)
- CUX1 (cut like homeobox 1)
- FXR1 (FMR1 autosomal homolog 1)
- EGLN3 (egl-9 family hypoxia inducible factor 3)
- WTAP (WT1 associated protein)
- IL6 (interleukin 6)
- B4GALT5 (beta-1,4-galactosyltransferase 5)
- NPM1 (nucleophosmin 1)
- TNS3 (tensin 3)
- MIER1 (MIER1 transcriptional regulator)
- NALF1 (NALCN channel auxiliary factor 1)
- MED12 (mediator complex subunit 12)
- EDIL3 (EGF like and discoidin domains 3)
- OSBPL8 (oxysterol binding protein like 8)
- YBX3 (Y-box binding protein 3)
- EPS8 (EGFR pathway substrate 8, signaling adaptor)
- MSI2 (musashi RNA binding protein 2)
- DARS1 (aspartyl-tRNA synthetase 1)
- IMMP2L (inner mitochondrial membrane peptidase subunit 2)
- SDC2 (syndecan 2)
- RASA2 (RAS p21 protein activator 2)
- PARP14 (poly(ADP-ribose) polymerase family member 14)
- TFPI (tissue factor pathway inhibitor)
- TRIO (trio Rho guanine nucleotide exchange factor)
- PRKCE (protein kinase C epsilon)
- RAB1A (RAB1A, member RAS oncogene family)
- MDM2 (MDM2 proto-oncogene)
- HDAC2 (histone deacetylase 2)
- EREG (epiregulin)
- CDK13 (cyclin dependent kinase 13)
- PITPNC1 (phosphatidylinositol transfer protein cytoplasmic 1)
- KLF7 (KLF transcription factor 7)
- ANKRD13C (ankyrin repeat domain 13C)
- NR3C1 (nuclear receptor subfamily 3 group C member 1)
- ITGB3 (integrin subunit beta 3)
- RAP1B (RAP1B, member of RAS oncogene family)
- SOD2 (superoxide dismutase 2)
- THBS1 (thrombospondin 1)
- NCKAP5 (NCK associated protein 5)
- FAT1 (FAT atypical cadherin 1)
- BIRC2 (baculoviral IAP repeat containing 2)
- PPP2R5E (protein phosphatase 2 regulatory subunit B'epsilon)
- KDM6A (lysine demethylase 6A)
- WAC (WW domain containing adaptor with coiled-coil)
- SNX9 (sorting nexin 9)
- ANXA1 (annexin A1)
- UBR5 (ubiquitin protein ligase E3 component n-recognin 5)
- ATXN1 (ataxin 1)
- ATP2B1 (ATPase plasma membrane Ca2+ transporting 1)
- FOXN3 (forkhead box N3)
- FOXP1 (forkhead box P1)
- PARD3 (par-3 family cell polarity regulator)
- NAV2 (neuron navigator 2)
- RAB21 (RAB21, member RAS oncogene family)
- ABCA1 (ATP binding cassette subfamily A member 1)
- GDA (guanine deaminase)
- ZFAND3 (zinc finger AN1-type containing 3)
- RAB31 (RAB31, member RAS oncogene family)
- ETV6 (ETS variant transcription factor 6)
- AFDN (afadin, adherens junction formation factor)
- PLEKHA2 (pleckstrin homology domain containing A2)
- NRIP1 (nuclear receptor interacting protein 1)
- DNAJC1 (DnaJ heat shock protein family (Hsp40) member C1)
- SGIP1 (SH3GL interacting endocytic adaptor 1)
- CEP170 (centrosomal protein 170)
- PABPC1 (poly(A) binding protein cytoplasmic 1)
- RORA (RAR related orphan receptor A)
- NUP58 (nucleoporin 58)
- CCND1 (cyclin D1)
- NIBAN2 (niban apoptosis regulator 2)
- TRIM33 (tripartite motif containing 33)
- ACSL3 (acyl-CoA synthetase long chain family member 3)

Decreased expression (100):
- GAPDH (glyceraldehyde-3-phosphate dehydrogenase)
- HSP90B1 (heat shock protein 90 beta family member 1)
- TMSB10 (thymosin beta 10)
- TGFBI (transforming growth factor beta induced)
- IGFBP3 (insulin like growth factor binding protein 3)
- HSPA5 (heat shock protein family A (Hsp70) member 5)
- VIM (vimentin)
- NDRG1 (N-myc downstream regulated 1)
- B2M (beta-2-microglobulin)
- CALR (calreticulin)
- MT2A (metallothionein 2A)
- CANX (calnexin)
- FTL (ferritin light chain)
- SERPINE2 (serpin family E member 2)
- HLA-B (major histocompatibility complex, class I, B)
- EXT1 (exostosin glycosyltransferase 1)
- CALU (calumenin)
- ADM (adrenomedullin)
- LGALS1 (galectin 1)
- EGFR (epidermal growth factor receptor)
- RABGEF1 (RAB guanine nucleotide exchange factor 1)
- PTMA (prothymosin alpha)
- TMEM158 (transmembrane protein 158)
- RRBP1 (ribosome binding protein 1)
- ANKHD1 (ankyrin repeat and KH domain containing 1)
- P4HB (prolyl 4-hydroxylase subunit beta)
- TPT1 (tumor protein, translationally-controlled 1)
- WSB1 (WD repeat and SOCS box containing 1)
- LOC112694756 (uncharaterized LOC112694756)
- HILPDA (hypoxia inducible lipid droplet associated)
- COL6A1 (collagen type VI alpha 1 chain)
- HLA-C (major histocompatibility complex, class I, C)
- ENO1 (enolase 1)
- PSD3 (pleckstrin and Sec7 domain containing 3)
- TRA2A (transformer 2 alpha homolog)
- AKAP9 (A-kinase anchoring protein 9)
- SEC24D (SEC24 homolog D, COPII component)
- XPO1 (exportin 1)
- GLG1 (golgi glycoprotein 1)
- SEC31A (SEC31 homolog A, COPII component)
- MYH9 (myosin heavy chain 9)
- HLA-A (major histocompatibility complex, class I, A)
- HNRNPD (heterogeneous nuclear ribonucleoprotein D)
- VEGFA (vascular endothelial growth factor A)
- GNB1 (G protein subunit beta 1)
- TTC3 (tetratricopeptide repeat domain 3)
- PRKCA (protein kinase C alpha)
- LOX (lysyl oxidase)
- RPL37A (ribosomal protein L37a)
- LMNA (lamin A/C)
- HM13 (histocompatibility minor 13)
- VDAC1 (voltage dependent anion channel 1)
- COL6A3 (collagen type VI alpha 3 chain)
- PGK1 (phosphoglycerate kinase 1)
- IQGAP1 (IQ motif containing GTPase activating protein 1)
- PDIA4 (protein disulfide isomerase family A member 4)
- KHDRBS1 (KH RNA binding domain containing, signal transduction associated 1)
- SLC2A1 (solute carrier family 2 member 1)
- PPIB (peptidylprolyl isomerase B)
- PKM (pyruvate kinase M1/2)
- CLTC (clathrin heavy chain)
- DPYD (dihydropyrimidine dehydrogenase)
- DDX17 (DEAD-box helicase 17)
- GFPT1 (glutamine--fructose-6-phosphate transaminase 1)
- RPS8 (ribosomal protein S8)
- ZSWIM6 (zinc finger SWIM-type containing 6)
- FUS (FUS DNA/RNA binding protein)
- S100A10 (S100 calcium binding protein A10)
- MARCHF6 (membrane associated ring-CH-type finger 6)
- COPB2 (coat protein complex I subunit beta 2)
- SCFD1 (sec1 family domain containing 1)
- CD99 (CD99 molecule (Xg blood group))
- COG6 (component of oligomeric golgi complex 6)
- TMED9 (transmembrane p24 trafficking protein 9)
- EIF4A1 (eukaryotic translation initiation factor 4A1)
- BIRC6 (baculoviral IAP repeat containing 6)
- LDHA (lactate dehydrogenase A)
- CAVIN1 (caveolae associated protein 1)
- YIPF5 (Yip1 domain family member 5)
- HDLBP (high density lipoprotein binding protein)
- MORF4L2 (mortality factor 4 like 2)
- COL5A1 (collagen type V alpha 1 chain)
- PPDPF (pancreatic progenitor cell differentiation and proliferation factor)
- EIF2AK3 (eukaryotic translation initiation factor 2 alpha kinase 3)
- PLOD1 (procollagen-lysine,2-oxoglutarate 5-dioxygenase 1)
- MMP12 (matrix metallopeptidase 12)
- RAB6A (RAB6A, member RAS oncogene family)
- KDELR2 (KDEL endoplasmic reticulum protein retention receptor 2)
- RYBP (RING1 and YY1 binding protein)
- ANKRD37 (ankyrin repeat domain 37)
- FKBP10 (FKBP prolyl isomerase 10)
- EIF1 (eukaryotic translation initiation factor 1)
- LIMS1 (LIM zinc finger domain containing 1)
- H3-3B (H3.3 histone B)
- SPARC (secreted protein acidic and cysteine rich)
- PFKFB4 (6-phosphofructo-2-kinase/fructose-2,6-biphosphatase 4)
- SPDYA (speedy/RINGO cell cycle regulator family member A)
- GCC2 (GRIP and coiled-coil domain containing 2)
- ELL2 (elongation factor for RNA polymerase II 2)
- ARIH1 (ariadne RBR E3 ubiquitin protein ligase 1)
